# CPC014 HA1E 6H-ei-215-10.0

Organism: Homo sapiens
Source: Enrichr library LINCS L1000 Chem Pert
Set type: genes differentially expressed after treatment with a drug or compound
Resource: https://clue.io/

Up-regulated or higher (116):
- KLF3-AS1 (KLF3 antisense RNA 1)
- RBM15B (RNA binding motif protein 15B)
- APEH (acylaminoacyl-peptide hydrolase)
- ASRGL1 (asparaginase and isoaspartyl peptidase 1)
- ABCA4 (ATP binding cassette subfamily A member 4)
- SRGN (serglycin)
- HESX1 (HESX homeobox 1)
- BMP10 (bone morphogenetic protein 10)
- SLC22A1 (solute carrier family 22 member 1)
- BLOC1S1 (biogenesis of lysosomal organelles complex 1 subunit 1)
- PLS1 (plastin 1)
- BCL2L14 (BCL2 like 14)
- DYNC2LI1 (dynein cytoplasmic 2 light intermediate chain 1)
- GCLC (glutamate-cysteine ligase catalytic subunit)
- SSTR3 (somatostatin receptor 3)
- TRIM13 (tripartite motif containing 13)
- HYOU1 (hypoxia up-regulated 1)
- SQLE (squalene epoxidase)
- CCL25 (C-C motif chemokine ligand 25)
- PLOD2 (procollagen-lysine,2-oxoglutarate 5-dioxygenase 2)
- MNAT1 (MNAT1 component of CDK activating kinase)
- ALG12 (ALG12 alpha-1,6-mannosyltransferase)
- ABCA6 (ATP binding cassette subfamily A member 6)
- VAPB (VAMP associated protein B and C)
- IKBKB (inhibitor of nuclear factor kappa B kinase subunit beta)
- ASMT (acetylserotonin O-methyltransferase)
- ESR1 (estrogen receptor 1)
- SYT11 (synaptotagmin 11)
- ALX3 (ALX homeobox 3)
- SERPINB3 (serpin family B member 3)
- APOE (apolipoprotein E)
- ATP6V1F (ATPase H+ transporting V1 subunit F)
- HSD17B11 (hydroxysteroid 17-beta dehydrogenase 11)
- SLC29A1 (solute carrier family 29 member 1 (Augustine blood group))
- SPINK2 (serine peptidase inhibitor Kazal type 2)
- COL1A1 (collagen type I alpha 1 chain)
- RFX1 (regulatory factor X1)
- ACTB (actin beta)
- SNCA (synuclein alpha)
- ANK2 (ankyrin 2)
- CD44 (CD44 molecule (IN blood group))
- PRX (periaxin)
- PLXNB1 (plexin B1)
- RHOV (ras homolog family member V)
- CABP5 (calcium binding protein 5)
- NOSIP (nitric oxide synthase interacting protein)
- MPIG6B (megakaryocyte and platelet inhibitory receptor G6b)
- CAT (catalase)
- SLC38A6 (solute carrier family 38 member 6)
- ABCA5 (ATP binding cassette subfamily A member 5)
- FBXO9 (F-box protein 9)
- HTR3A (5-hydroxytryptamine receptor 3A)
- ATG12 (autophagy related 12)
- NOTCH1 (notch receptor 1)
- XK (X-linked Kx blood group antigen, Kell and VPS13A binding protein)
- RIMS2 (regulating synaptic membrane exocytosis 2)
- GPER1 (G protein-coupled estrogen receptor 1)
- C5 (complement C5)
- BCKDK (branched chain keto acid dehydrogenase kinase)
- CDC45 (cell division cycle 45)
- PTK2B (protein tyrosine kinase 2 beta)
- PLS3 (plastin 3)
- SIKE1 (suppressor of IKBKE 1)
- ADD3 (adducin 3)
- BCL10 (BCL10 immune signaling adaptor)
- PLSCR2 (phospholipid scramblase 2)
- RNASEH2A (ribonuclease H2 subunit A)
- H2BC8 (H2B clustered histone 8)
- CHEK1 (checkpoint kinase 1)
- DNMT3L (DNA methyltransferase 3 like)
- POLR3F (RNA polymerase III subunit F)
- SRPK3 (SRSF protein kinase 3)
- PLVAP (plasmalemma vesicle associated protein)
- PODXL (podocalyxin like)
- AKR1C2 (aldo-keto reductase family 1 member C2)
- SPPL2B (signal peptide peptidase like 2B)
- KLHL9 (kelch like family member 9)
- JPT2 (Jupiter microtubule associated homolog 2)
- ERC2 (ELKS/RAB6-interacting/CAST family member 2)
- EPOR (erythropoietin receptor)
- CDK13 (cyclin dependent kinase 13)
- FOXRED2 (FAD dependent oxidoreductase domain containing 2)
- MVB12B (multivesicular body subunit 12B)
- SOD2 (superoxide dismutase 2)
- LGALS8 (galectin 8)
- SLC30A10 (solute carrier family 30 member 10)
- CMAS (cytidine monophosphate N-acetylneuraminic acid synthetase)
- CCZ1 (CCZ1 vacuolar protein trafficking and biogenesis associated)
- GRID2 (glutamate ionotropic receptor delta type subunit 2)
- GPATCH1 (G-patch domain containing 1)
- RGS5 (regulator of G protein signaling 5)
- PLSCR4 (phospholipid scramblase 4)
- AMZ2 (archaelysin family metallopeptidase 2)
- SMC1A (structural maintenance of chromosomes 1A)
- DBH (dopamine beta-hydroxylase)
- FSCN1 (fascin actin-bundling protein 1)
- CDH3 (cadherin 3)
- SLC35E2A (solute carrier family 35 member E2A (pseudogene))
- VWA7 (von Willebrand factor A domain containing 7)
- KIF5C (kinesin family member 5C)
- SLC25A16 (solute carrier family 25 member 16)
- PLXDC1 (plexin domain containing 1)
- CA4 (carbonic anhydrase 4)
- PLXNA1 (plexin A1)
- ATP2C1 (ATPase secretory pathway Ca2+ transporting 1)
- CTF1 (cardiotrophin 1)
- HEMK1 (HemK methyltransferase 1, mitochondrial release factors N(5)-glutamine)
- ADH5 (alcohol dehydrogenase 5 (class III), chi polypeptide)
- RFPL2 (ret finger protein like 2)
- CCDC144A (coiled-coil domain containing 144A)
- CORIN (corin, serine peptidase)
- DPT (dermatopontin)
- HDAC6 (histone deacetylase 6)
- PLP1 (proteolipid protein 1)
- POP5 (POP5 ribonuclease P/MRP subunit)
- GYS1 (glycogen synthase 1)

Down-regulated or lower (32):
CCNC, ELK1, TP53BP1, FAM120A, ALDOA, CXCR4, FGA, OR10J1, CYP1A2, CALM1, KIAA0753, FZD7, COX7C, IL6ST, RECK, HLA-DRA, DPY19L2P2, LYRM1, AKAP10, AFF1, CSGALNACT2, TBP, AXIN1, TSKU, DAG1,
CACNA1I, CALY, AGK, APOA1, KIT, DDX43, GABRR2
